Organism: Homo sapiens
Source: Enrichr library LINCS L1000 Chem Pert
Set type: genes differentially expressed after treatment with a drug or compound
Resource: https://clue.io/

Up-regulated or higher (164):
AASS, ABAT, ABCA1, ACTB, ACTL6B, ADCY2, ADCY9, ADH5, ADRA2B, AK2, AKT1, ALDOB, ANKRD12, ANP32A, APEH, APOBEC3G, APOE, ARHGAP28, ARID5A, ASF1A, ATN1, ATP5MJ, AZU1, BAG4, BCL10,
BNC2, C2CD2L, C2CD5, C5, CA14, CACNA1I, CAPRIN1, CASKIN2, CBLL1, CCKAR, CCL25, CD81, CDHR1, CDKN2D, CEBPD, CEP97, CIRBP, CLEC11A, CLN3, CLN5, CLOCK, COCH, COL8A2, CPA4, CPD,
CPED1, CRBN, CREB1, CRTC3, CRY2, CYP2W1, DCAF10, DCAF11, DICER1, DNAH9, DPF2, DRD2, EDA2R, EHD2, EP300, EPB41L1, EPOR, EPS8, ERG, ERGIC3, ERLIN1, ESR1, FGA, FKBP1A, FLJ42627,
GAA, GABRB3, GRID2, GTF2E2, GTSE1, HBB, HEMK1, HEY1, HOXB8, HRC, HSD17B11, HSPH1, IGHM, IL6ST, INVS, ISG20, ITGB3, ITSN1, JMJD7, JUN, KCNJ5, LGALS4, MAIP1, MELK, MNAT1,
MVB12B, NMT1, NOP14-AS1, NPBWR2, NPHP4, NR2F6, NRP1, P2RY14, PAX4, PLCE1, PLSCR2, PLXDC1, PLXNA1, PMP22, PNLIPRP2, PODXL, POLG2, PPARG, PPCDC, PPP4C, PRKAG2, PRX, PTK2B, PTPN21, PTPRC,
RBCK1, RBM15B, RFC5, RFPL2, RFX1, RGS5, RIMS2, RNASEH2A, RNF34, RPAP1, RPL18, RRP8, SKIC2, SLC22A1, SLC30A10, SLC3A2, SOD2, SOX11, SPINK2, SPPL2B, SRC, SSTR3, ST3GAL6, STK10, STX1A,
STXBP2, SYNGR3, TAF1D, TBC1D1, TCP11L1, TGM2, TMEM97, TPI1, TRIM13, UNC93B1, WASHC3, WFDC8, XBP1, ZWINT

Down-regulated or lower (75):
- BHMT2 (betaine--homocysteine S-methyltransferase 2)
- MBNL1 (muscleblind like splicing regulator 1)
- COL5A1 (collagen type V alpha 1 chain)
- TRAM2 (translocation associated membrane protein 2)
- CMPK1 (cytidine/uridine monophosphate kinase 1)
- CDC42 (cell division cycle 42)
- CORO1A (coronin 1A)
- DNAJC9 (DnaJ heat shock protein family (Hsp40) member C9)
- AFM (afamin)
- CDK2 (cyclin dependent kinase 2)
- MTFR1 (mitochondrial fission regulator 1)
- NIBAN1 (niban apoptosis regulator 1)
- RLBP1 (retinaldehyde binding protein 1)
- C1orf116 (chromosome 1 open reading frame 116)
- SACK1E (scaffolding CK1 anchoring protein E)
- LINC00588 (long independently transcribed non-coding RNA 588)
- DRAM1 (DNA damage regulated autophagy modulator 1)
- KIFBP (kinesin family binding protein)
- INKA2 (inka box actin regulator 2)
- PMS2P5 (PMS1 homolog 2, mismatch repair system component pseudogene 5)
- YRDC (yrdC N6-threonylcarbamoyltransferase domain containing)
- CNOT4 (CCR4-NOT transcription complex subunit 4)
- KLHL27 (kelch like family member 27)
- ATP8B4 (ATPase phospholipid transporting 8B4 (putative))
- C6orf62 (chromosome 6 open reading frame 62)
- DYNC2LI1 (dynein cytoplasmic 2 light intermediate chain 1)
- COL18A1 (collagen type XVIII alpha 1 chain)
- TEDC2 (tubulin epsilon and delta complex 2)
- CDC16 (cell division cycle 16)
- PLXND1 (plexin D1)
- ARL1 (ARF like GTPase 1)
- TGFBR2 (transforming growth factor beta receptor 2)
- SMC4 (structural maintenance of chromosomes 4)
- BFSP2 (beaded filament structural protein 2)
- SNTB2 (syntrophin beta 2)
- CDK14 (cyclin dependent kinase 14)
- ANKRD36BP2 (ankyrin repeat domain 36B pseudogene 2)
- PTK2 (protein tyrosine kinase 2)
- KYAT3 (kynurenine aminotransferase 3)
- FLJ11292
- COPB2 (coat protein complex I subunit beta 2)
- GFI1B (growth factor independent 1B transcriptional repressor)
- CEACAM5 (CEA cell adhesion molecule 5)
- CHMP6 (charged multivesicular body protein 6)
- SEC61A2 (SEC61 translocon subunit alpha 2)
- QTMAN (queuosine-tRNA mannosyltransferase)
- GOLGB1 (golgin B1)
- SESN1 (sestrin 1)
- AMH (anti-Mullerian hormone)
- FERMT2 (FERM domain containing kindlin 2)
- APOOL (apolipoprotein O like)
- FOLH1 (folate hydrolase 1)
- EED (embryonic ectoderm development)
- HNRNPL (heterogeneous nuclear ribonucleoprotein L)
- ITGB5 (integrin subunit beta 5)
- GUCY1A2 (guanylate cyclase 1 soluble subunit alpha 2)
- KPLCE (KPRP N-terminal and LCE C-terminal like protein)
- NPC1 (NPC intracellular cholesterol transporter 1)
- CCDC81 (coiled-coil domain containing 81)
- EGFR (epidermal growth factor receptor)
- CENPC (centromere protein C)
- CMA1 (chymase 1)
- ANO10 (anoctamin 10)
- FBXW4P1 (F-box and WD repeat domain containing 4 pseudogene 1)
- BAZ2A (bromodomain adjacent to zinc finger domain 2A)
- ANXA2 (annexin A2)
- CPNE3 (copine 3)
- CYP2C9 (cytochrome P450 family 2 subfamily C member 9)
- BCLAF1 (BCL2 associated transcription factor 1)
- P4HA2 (prolyl 4-hydroxylase subunit alpha 2)
- ODR4 (odr-4 GPCR localization factor homolog)
- TMEM259 (transmembrane protein 259)
- ACSL5 (acyl-CoA synthetase long chain family member 5)
- ACADL (acyl-CoA dehydrogenase long chain)
- GATA2 (GATA binding protein 2)

Gene set: CPC006 VCAP 24H-BRD-K86574132-48.0
